LJP006 A549 24H-selumetinib-3.33
Homo sapiens, Enrichr library LINCS L1000 Chem Pert

Set type: genes differentially expressed after treatment with a drug or compound
Resource: https://clue.io/

Up-regulated or higher (108):
HMOX1, NEFL, DSP, ASS1, ADGRG1, STAT3, NFIL3, NDRG1, APBB2, ERBB2, RAB9A, PDZK1, PDCD4, SOX4, TUBB2B, FADS3, BCL6, TSKU, ANXA4, ANOS1, COL4A1, ALDH5A1, SKAP2, SULT1A1, C6orf62,
IFI27, SCARB1, MAF, CXCR4, AHNAK, ISG20, RBKS, LOX, SERPINE1, CCNG2, BIRC3, ISG15, FOXO1, DNAJB2, KRT14, ADGRG2, DUSP1, CCN2, SFN, ABHD4, MVP, CA12, RASSF2, PBXIP1, SH3BGRL,
PDGFA, MFAP5, FGFR3, VAMP8, RETREG1, RUNX1, IDH1, SPOCK1, MX1, COL5A1, WIF1, COL1A1, SCRG1, SERPINA1, SMARCA4, TMT1A, VCL, FSTL1, SELENOP, ADAM12, SAT1, ABAT, LAMA3, SCD, AK4,
TSC22D3, IFI6, PAPSS2, TTC39A, NREP, SOD2, MTSS1, CHST15, SYNGR3, ACKR3, SPINT2, NUPR1, COL11A1, SERPINA3, EFNA1, EPS8L2, CAT, ABLIM1, CRYAB, PXDN, PSPH, MAGED2, LDLR, GADD45B, SERPINB5,
YPEL5, MFAP3L, GDPD5, CYFIP2, CLU, ST6GALNAC2, NEFM, STK38

Down-regulated or lower (90):
ACKR1, ADH1B, ANP32A, AURKA, C7, CCL19, CCNA2, CCND1, CCNF, CCP110, CD1E, CD44, CDC6, COL13A1, CRISP3, CTNNAL1, CXCL1, DBF4, DDX10, DEFA4, DHRS2, DSCC1, DTL, DUSP4, DUSP5,
DUSP6, EREG, ETV1, ETV5, EXO1, FXYD5, GALNT3, GALNT6, GATA2, GNG11, HGF, HLA-DQA1, HLA-DRA, HMGA1, ID1, IER3, IGFBP4, IGHD, ITM2A, KCTD12, KIF18B, LTF, MAD2L1, MAL, MCM10,
MCM4, MCM7, MEIS2, MMP9, MYH11, NIBAN1, NMD3, NQO1, NRP1, PCSK1, PDE4B, PHLDA1, PLCXD1, PLK1, PLN, PMAIP1, PRIM1, PRIM2, PRKCH, PTGDS, RAP1GAP, RFC3, RGS2, RRM2, RRS1,
RUNX3, SFRP1, SPRED2, SPRY2, SPRY4, SRGN, TFAP2C, TFPI2, TLR4, TNFRSF21, TRA2B, TUBB6, UBE2C, UBE2S, UCHL5
